Organism: Homo sapiens
Source: Harmonizome dataset CMAP Signatures of Differentially Expressed Genes for Small Molecules
Set type: small molecule perturbation
Association: gene-small molecule associations by differential expression of gene following small molecule perturbation
Measurement: gene expression by microarray

Increased expression (97):
- ABCC3 (ATP binding cassette subfamily C member 3)
- ADAM2 (ADAM metallopeptidase domain 2)
- ADAM22 (ADAM metallopeptidase domain 22)
- ADAM8 (ADAM metallopeptidase domain 8)
- ALDH4A1 (aldehyde dehydrogenase 4 family member A1)
- ARHGEF4 (Rho guanine nucleotide exchange factor 4)
- ATP2B3 (ATPase plasma membrane Ca2+ transporting 3)
- C19orf73 (chromosome 19 open reading frame 73)
- C2orf68 (chromosome 2 open reading frame 68)
- C8A (complement C8 alpha chain)
- CDH8 (cadherin 8)
- CDK10 (cyclin dependent kinase 10)
- CDKL3 (cyclin dependent kinase like 3)
- CHKB (choline kinase beta)
- CLCF1 (cardiotrophin like cytokine factor 1)
- CLEC11A (C-type lectin domain containing 11A)
- CLN8 (CLN8 transmembrane ER and ERGIC protein)
- COL11A2 (collagen type XI alpha 2 chain)
- COL1A1 (collagen type I alpha 1 chain)
- DHX34 (DExH-box helicase 34)
- DNAJC16 (DnaJ heat shock protein family (Hsp40) member C16)
- DNM3 (dynamin 3)
- DUSP13B (dual specificity phosphatase 13B)
- EPOR (erythropoietin receptor)
- FBXO4 (F-box protein 4)
- FGF4 (fibroblast growth factor 4)
- FH (fumarate hydratase)
- GJA8 (gap junction protein alpha 8)
- GK (glycerol kinase)
- GPR137 (G protein-coupled receptor 137)
- HDLBP (high density lipoprotein binding protein)
- HTT (huntingtin)
- IFNA14 (interferon alpha 14)
- IGHA1 (immunoglobulin heavy constant alpha 1)
- IKBKB (inhibitor of nuclear factor kappa B kinase subunit beta)
- IL1RN (interleukin 1 receptor antagonist)
- IL2 (interleukin 2)
- INHA (inhibin subunit alpha)
- INPP4A (inositol polyphosphate-4-phosphatase type I A)
- KRT85 (keratin 85)
- LAMC3 (laminin subunit gamma 3)
- LAMP1 (lysosome associated membrane protein 1)
- LHX6 (LIM homeobox 6)
- LMTK1 (lemur tail kinase 1)
- LOC399491
- LYL1 (LYL1 basic helix-loop-helix family member)
- LYZ (lysozyme)
- MAP3K6 (mitogen-activated protein kinase kinase kinase 6)
- MARCKS (myristoylated alanine rich protein kinase C substrate)
- MATK (megakaryocyte-associated tyrosine kinase)
- MED16 (mediator complex subunit 16)
- MTMR7 (myotubularin related protein 7)
- NF2 (NF2, moesin-ezrin-radixin like (MERLIN) tumor suppressor)
- OGFR (opioid growth factor receptor)
- PAK6 (p21 (RAC1) activated kinase 6)
- PAX5 (paired box 5)
- PCSK6 (proprotein convertase subtilisin/kexin type 6)
- PHF20 (PHD finger protein 20)
- PIGC (phosphatidylinositol glycan anchor biosynthesis class C)
- PIM2 (Pim-2 proto-oncogene, serine/threonine kinase)
- PLLP (plasmolipin)
- PQBP1 (polyglutamine binding protein 1)
- PSD3 (pleckstrin and Sec7 domain containing 3)
- PTPN14 (protein tyrosine phosphatase non-receptor type 14)
- PVR (PVR cell adhesion molecule)
- RIN2 (Ras and Rab interactor 2)
- RND2 (Rho family GTPase 2)
- RNF31 (ring finger protein 31)
- RPL18 (ribosomal protein L18)
- RSPH14 (radial spoke head 14 homolog)
- SH3BP2 (SH3 domain binding protein 2)
- SHFL (shiftless antiviral inhibitor of ribosomal frameshifting)
- SLC44A1 (solute carrier family 44 member 1)
- SMARCA4 (SWI/SNF related BAF chromatin remodeling complex subunit ATPase 4)
- SOX2 (SRY-box transcription factor 2)
- SOX9 (SRY-box transcription factor 9)
- SPTAN1 (spectrin alpha, non-erythrocytic 1)
- SPTBN1 (spectrin beta, non-erythrocytic 1)
- ST3GAL2 (ST3 beta-galactoside alpha-2,3-sialyltransferase 2)
- STX1A (syntaxin 1A)
- TCP11L1 (t-complex 11 like 1)
- TENT5C (terminal nucleotidyltransferase 5C)
- TFPI (tissue factor pathway inhibitor)
- TGM2 (transglutaminase 2)
- TM6SF1 (transmembrane 6 superfamily member 1)
- TMC6 (transmembrane channel like 6)
- TMEM209 (transmembrane protein 209)
- TNC (tenascin C)
- TNFRSF10B (TNF receptor superfamily member 10b)
- TRAF2 (TNF receptor associated factor 2)
- UBXN1 (UBX domain protein 1)
- WDR55 (WD repeat domain 55)
- ZBTB7A (zinc finger and BTB domain containing 7A)
- ZDHHC14 (zDHHC palmitoyltransferase 14)
- ZHX3 (zinc fingers and homeoboxes 3)
- ZNF117 (zinc finger protein 117)
- ZNF573 (zinc finger protein 573)

Decreased expression (99):
FRK SSR3 MBTD1 TSPAN14 NPIPB15 RAB30 NOTCH1 GCNT2 IRF6 SLC26A6 POTEKP CRYBB2P1 PALS1 FAM53B WDR91 KLHL27 PJA2 SERPINF1 STARD5 CLCN2 KIF18A DSCAM CBR1 DSE TRMT2B
CRY2 FAM169A UBQLN4 TESC RBL1 RBM28 XPNPEP3 SAV1 TINF2 TMEM183A GARRE1 TOPORS TLN1 FHOD1 SLC46A3 OR7E47P MED9 CASZ1 GTF2H3 FBXW12 PDP1 WDCP SKA1 ARL15 CAPRIN2
FA2H FKBP5 AIRIM RFTN1 ZNF227 SUV39H1 CNNM4 ZNF721 NABP2 GBP2 EVPL TBL1XR1 TUBG2 LPCAT3 STAG3L1 FAAH SGCG FCHO1 IMPA1 CDC37L1 CFAP44 LGALS3BP NEK11 BAG4 ARHGDIB
NKAIN1 CIRSR MCRS1 RAB11FIP2 TRAPPC14 VPS33A CNPY3 TIMM50 HLA-J TUBA3C TMEM254 SOWAHC NUS1P3 LZTS3 BMERB1 ZNF778 TWF2 CNOT6 CROT NUP62CL HSPBP1 ZNF205 CLDND1 ULBP2

Set: ribostamycin-3444
